Gene list: LJP007 MCF7 24H-sutent-10
Species: Homo sapiens
Database: Enrichr library LINCS L1000 Chem Pert
Set type: genes differentially expressed after treatment with a drug or compound
Resource: https://clue.io/

Up-regulated or higher (121):
CCND2, SCGB1D2, INSIG1, TXNIP, TBC1D9, WDR45, GATA3, VCAN, CENPE, SLC6A8, ASPN, SLC4A1, ITGB5, GOLGA8A, OSR2, NT5E, FRY, IFI27, SLC12A2, RNASE2, TOP1, AGR2, SPINT2, TIPARP, MFAP5,
RHOQ, DDR1, ABCC3, SIK1, VCL, GRN, FOXO4, CFD, CD9, HNRNPD, CFTR, CDK5RAP3, NPY1R, SPATA20, DLG5, ARHGAP29, AREG, TPP1, DNMBP, DEPP1, LAMA3, NPIPA1, GABBR1, CST1, IL6ST,
RFX5, BPGM, GOLGA8B, DUSP4, SCNN1A, TBX3, MSX1, TAP1, MMP7, PAM, DARS1, TMPRSS3, S100P, LRP10, ALCAM, BTG2, SQLE, NCF2, SGK1, QPCT, MAOB, GSTK1, LDLR, PGGHG, PPIC,
SVIL, SYBU, STC1, CTSL, VNN1, TRIM2, HMGCS1, NAV2, GDF15, BEX1, NSDHL, LDOC1, TMCC1, OPTN, SMAD3, CYP1A1, RAP1GAP, CD55, IRS2, MTA1, TFF1, AMIGO2, GNS, TSC22D3, PNMA2,
MLPH, DDIT4, PLCB4, XIST, YPEL5, CCNG2, MYO6, MXI1, HOXB6, LGR5, SLC39A6, MKRN1, IFI6, CDKN1A, NFKBIA, CRISP3, NR4A2, NEBL, DNAJC6, PTP4A1, TIMP1

Down-regulated or lower (69):
CXCL14 IGL H2BC8 UCHL5 CHORDC1 CCNA2 CLEC2B PLPP3 DTL EIF5 BIRC5 PBK GALE PCNA MAD2L1 MCM5 HMGCS2 RFC2 POLE2 CCNF AURKA FGG STMN1 GGH CCNB2
SPINK1 UBE2C PIMREG JCHAIN UGT2B28 DNASE1L3 SIVA1 H2AX GRWD1 AUTS2 AKR1B10 PDLIM1 LMO4 LMNB1 DLGAP5 H4C3 MALL DDX3Y GINS2 HPGD CDK1 ID1 GPM6B PHGDH CDC20
ZWINT PCLAF CEBPA ENPP2 CCNE2 COL6A2 LIG1 CDC6 TPSAB1 AK4 KIF14 DERL2 FABP5 PLK1 ADH1C CHL1 CHI3L1 RPS4Y1 PITX1
